Organism: Homo sapiens
Source: Harmonizome dataset Carcinogenome Chemical Perturbation Carcinogenicity Signatures
Set type: small molecule perturbation
Association: gene-small molecule perturbation associations by differential expression of gene following small molecule perturbation
Measurement: gene expression by L1000 assay

Increased expression (13):
- CASP2 (caspase 2)
- INTS3 (integrator complex subunit 3)
- GET1 (guided entry of tail-anchored proteins factor 1)
- AGL (amylo-alpha-1,6-glucosidase and 4-alpha-glucanotransferase)
- LOXL1 (lysyl oxidase like 1)
- KIF5C (kinesin family member 5C)
- MTA2 (metastasis associated 1 family member 2)
- SLC25A13 (solute carrier family 25 member 13)
- SLC37A4 (solute carrier family 37 member 4)
- WDR76 (WD repeat domain 76)
- THRAP3 (thyroid hormone receptor associated protein 3)
- COMP (cartilage oligomeric matrix protein)
- HNRNPL (heterogeneous nuclear ribonucleoprotein L)

Decreased expression (19):
- ITGAE (integrin subunit alpha E)
- HMG20B (high mobility group 20B)
- DSG2 (desmoglein 2)
- STXBP2 (syntaxin binding protein 2)
- BASP1 (brain abundant membrane attached signal protein 1)
- KRT14 (keratin 14)
- ARID4B (AT-rich interaction domain 4B)
- HSPA8 (heat shock protein family A (Hsp70) member 8)
- ANXA2 (annexin A2)
- P2RX5 (purinergic receptor P2X 5)
- SCAND1 (SCAN domain containing 1)
- SGK1 (serum/glucocorticoid regulated kinase 1)
- ADI1 (acireductone dioxygenase 1)
- TUBB6 (tubulin beta 6 class V)
- NFKBIA (NFKB inhibitor alpha)
- PLK1 (polo like kinase 1)
- TLE1 (TLE family member 1, transcriptional corepressor)
- GDF15 (growth differentiation factor 15)
- CD8A (CD8 subunit alpha)

Gene set: CRCGN016_MCF10A.WT.HP_24H:J14
furan 31.6 um perturbation at 24 h in MCF10A.WT.HP (Carcinogenome)
